Organism: Homo sapiens
Source: Enrichr library LINCS L1000 Chem Pert Consensus Sigs
Set type: genes differentially expressed after treatment with a drug or compound
Resource: https://maayanlab.cloud/sigcom-lincs/#/Download

Up-regulated or higher (247):
RBP1, PGC, CAPG, ALOX5, VAMP1, SYNM, KANK1, TUBB2A, CKB, MS4A1, FBXO46, FABP7, ASCL1, ELP1, KCTD20, HIPK3, CRYAB, ACAD8, CDH3, TBC1D9, MOAP1, URI1, SORL1, SPON1, SRC,
ARMCX2, SEL1L, SLC17A6, RRM1, PDIA6, CIAO1, PLCXD1, A2M, S100A10, CALCA, PFN1, RFC2, ME2, HS3ST1, CRYBG1, ARL5A, FGD6, PCLAF, FMO2, STARD7, SRSF1, PELI1, HES1, LPXN, WT1,
HSD17B6, GRPEL1, ISG15, ICAM1, ANXA1, CD99, MZT2A, NKX2-1, GNAS, FABP5, HSPA14, UBE2G2, YKT6, PPP4R3A, CITED2, MX1, DHRS9, TRIM36, UGT2B17, MXRA5, PTGER3, SFTPA2, SFTPB, KLK11, IRX5,
EDNRB, CYP4B1, CTSG, KCTD12, TUBB, ACLY, NHERF1, FRY, PON3, FOLR1, TNIK, SELENOP, COL4A5, EIF5B, ADPGK, LY86, HPGD, TGFBR3, IRF4, SNX10, SVIL, MPO, ATP10B, UCP2, HOPX,
HEBP2, CCR7, PLBD1, ABCA1, PRPF4, POSTN, TENT5A, LMO3, SLC75A1, RPS4Y1, EIF1AY, LGALS3BP, NFATC3, SUCLG2, CDCA4, RPS6KA3, ARHGEF6, TMEM259, TBC1D9B, EIF5A, HACD1, GLB1L2, PNMA8A, OAS1, FNBP1,
TGFB1, PGAM1, ZNF589, TYR, NEFH, SLC4A4, AQP4, LTF, DHCR24, SYPL1, PRKCD, NEBL, PLCE1, ALDH5A1, FDXR, KDM5D, NETO2, MRPS12, ARHGDIB, PFN2, NR2F1, ZMAT3, KRT20, MDFIC, LAMP3,
BTG2, SLC16A1, LCP1, PXN, ANOS1, STON1, OPTN, FMO3, HOXB6, CCNG1, CUX1, CLP1, KCNJ16, IKZF1, DHRS2, LPP, PPP2R3A, TXNDC9, PLAC8, CHI3L1, NT5DC2, RPP38, CDK2, RCBTB2, RADX,
RUNX3, SKP2, LBH, CPSF4, CD48, EIF4G1, BCHE, SUB1, PTP4A3, SOSTDC1, PSMD5, SLC34A2, HOXB2, CRABP1, ZBTB35, OLR1, SFTPD, LGALS1, WWTR1, ANKRD36, NMB, TRIM22, VIM, HOXB5, MSL2,
TNFSF10, SOX11, FUCA1, GLS, GAS1, DMD, SPR, RORA, DHCR7, TNFAIP8, IFI16, IFI44L, IGFBP2, TIGAR, SLC7A6, ACAA1, RHOH, NFIB, RNF128, ATP8B4, ECHDC2, CCL5, STAM, CHL1, IFNGR1,
SFTPC, SCGB1A1, STK17A, TLR4, DDX3Y, POU2AF1, CDC20, COTL1, ATAD2, LOXL1, IFIT1, AZGP1, HHEX, CD151, SNRNP70, CD84, EIF3M, SERPINA3, SLC15A2, HERC5, GATA6, PLIN3

Down-regulated or lower (247):
CFD MT1X NT5E TRIM29 CPT1A TPST2 GSTM3 THY1 MYLIP CSNK1E PDE2A PTX3 TSKU RAP2A CHMP4A G3BP1 C2CD5 MKKS MME MUC5B SNX6 SPRY1 SLC6A8 SCG5 GPX7
SERPINA5 TXNIP GULP1 ATG3 TFPI PDP1 PLA2G4A CYCS DCLK1 FSTL1 LPAR1 BGN S100A9 VSIG4 MAFF DKK1 SYT1 CD14 CALML3 HLA-DMB DDIT3 S100A7 PHLDA1 EIF3D ADAMTS1
F13A1 DDR2 GPR88 DLD ARL8B ATF1 TMC5 PDGFRL KRT23 GABRA2 LYVE1 SDC4 PCOLCE ENPP1 ASXL2 ADD3 VNN1 SLK MDK PPP1R7 ST3GAL1 VEGFC S100A13 SORBS2 SDC1
ZMIZ1 PSMD4 ICA1 PFDN2 PSD3 POLR2K CD200 SLPI TMX4 CRISP3 NRGN MMP7 IGFBP5 MSX1 ERG GREM1 CSRP1 TSC22D1 NDUFA6 RAP1GAP2 ANO1 MS4A4A ECM1 AGTR1 NRP1
CLDN10 STN1 S100P PLEKHA5 BCAP31 DPYSL2 NTRK2 RTN1 ANXA4 OLFML2B ADRA2C DECR1 COL6A3 P4HTM ARHGEF2 INHBA GSK3B GAS6 TM9SF2 KRT14 ZBTB38 FST CHIC2 TRIM2 HMOX1
SERPINI1 S100A14 CP DYNLRB1 NMNAT2 SLC12A2 ASAP2 FGFR2 DACH1 AREG PRSS3 ARNT2 UFM1 CAMK2N1 KRT15 OPN3 FZD10 HPCA EYA1 COL14A1 DSP CXCL12 CASP4 RNF43 UAP1
CDC25B DNAJB1 NANOG OGDHL SERPINB5 MMD BACE2 PAPSS2 PLPP3 LIMS1 S100A8 DEFB1 GJA1 EPCAM CAST SFN CHST15 ICAM2 TNFRSF11B MTUS1 CARD10 SOX9 HSPA6 RAB40B CBR3
C1R AGAP1 SNAI2 DAB2 KRT5 XPO7 KRAS CFH SRGN CLU UBE3C INHBB KLF5 LYPLA1 ENY2 TATDN2 EFNA1 N4BP2L2 ZNF331 STC1 RAB13 RNF167 CCN5 SERPINE1 ACAN
LDOC1 SH3BP4 LARP6 APOLD1 CLGN SLC39A14 VEGFA DEPP1 USP22 BCL2L1 EDNRA MECOM ZCCHC14 NOTCH3 COMP TST ALG5 PRPS2 CD163 SMC1A IFT27 CLEC3B ATP9A SAT1 ZDHHC11
PDGFRB ATMIN TPPP3 CLDND1 DDIT4 TXLNA ADIRF TWIST1 PPP3CA EPS8 PCDH9 GABRB3 PLCB1 HSPH1 PENK TOX3 RIN2 JUNB NRIP1 DGKZ DLX5 FXYD2

Gene list: SA-1456170
